Organism: Homo sapiens
Source: Harmonizome dataset Carcinogenome Chemical Perturbation Carcinogenicity Signatures
Set type: small molecule perturbation
Association: gene-small molecule perturbation associations by differential expression of gene following small molecule perturbation
Measurement: gene expression by L1000 assay

Increased expression (20):
NOSIP GPATCH8 AMDHD2 INPP4B CBR3 BLMH CXCL2 UBQLN2 RPL39L GPER1 PPARG E2F2 MAP7 MAP3K4 EVL KCNK1 CYCS GATA3 CDPF1 S100A4

Decreased expression (27):
LDHD DHRS7 TM9SF3 OXA1L HERPUD1 TARBP1 KDM3A CNDP2 NT5DC2 IARS2 SCAND1 ZNF586 EGF ST6GALNAC2 YME1L1 MRPS2 COG4 DNTTIP2 ACOT9 MAPK13 ABCF3 IDH1 HMG20B GNAS DERA
RAI14 GDF15

Gene list: CRCGN014_HEPG2_24H:O24
UnTrt perturbation at 24 h in HEPG2 (Carcinogenome)
